Organism: Homo sapiens
Source: Harmonizome dataset LINCS L1000 CMAP CRISPR Knockout Consensus Signatures
Set type: gene perturbation
Association: gene-gene associations by differential expression of gene A following perturbation of gene B
Measurement: gene expression by L1000 assay

Increased expression (250):
AKR1C3, ALDH1A1, TM4SF1, GPC3, SPINK1, FABP4, HMGCS1, SRC, DHDDS, MGP, TGFBR3, CXCL14, TSPYL5, CTSZ, MEOX2, MMP7, COL1A2, APOD, GNAS, IGFBP6, CYP26B1, AKR1C2, UCHL1, EMP1, KRT14,
ZMIZ1, PDGFD, NTRK2, BLTP2, MGLL, HPGD, GABRP, LGR5, RNPS1, STAT6, ADD3, GNG11, COL3A1, CXCL5, UGDH, AKR1C1, AKR1B10, RGS5, TNFAIP6, SERPINB5, PCDH9, TENT5A, ZFP36L2, TFPI, TIMP4,
EGFL6, PEG10, LAMA4, COL5A2, ZIC1, CYP1B1, ADIPOQ, KCNJ2, NRN1, GOLGA8H, DKK1, GPX2, TRIM29, PLSCR4, DDX21, POLR2D, COL15A1, SEMA5A, POSTN, EFNA5, FABP7, MB, PITX3, LAMC1, RELN,
EIF5B, ANPEP, ADGRL2, LGALS4, SLC35G2, ABLIM1, IFI44L, PLIN1, AGAP1, LCP1, DEFA5, GRIA2, AQP1, LASP1, CRABP1, LRRFIP1, TYRP1, REG3A, VTCN1, ABCA8, SWAP70, DDX42, CACNA1A, CFH, IFI44,
DDHD2, PSAT1, ROBO1, STC2, CXCL6, PLAGL1, WASF2, NTS, EDN3, CHPT1, WWTR1, SQLE, TM4SF20, SPAG16, OAS3, PTGER4, ATP9A, PDZD2, TWIST1, GATM, DCHS1, APH1A, MTCL1, OXA1L, ATP1A2,
GOLGA8A, EIF1AY, ANKRD27, FABP5, REG1A, CA12, LOC283683, TOX, A2M, ARHGAP32, TSPO, BACE2, DPYD, MDFIC, GIMAP6, SYNM, SOX11, THBS4, CDK2AP1, F3, MX1, MFAP5, MFAP2, CHEK1, SORL1,
MUC13, MEN1, DEPP1, SERPINA3, SRPX2, SEC14L1, KRT20, BCAT1, SCRG1, SMAD2, ITGA6, XPNPEP1, ACKR1, CNN3, TNS3, SELENOP, HEBP2, ZBTB16, STMN2, TRIM44, EPS8L3, ITM2A, TACC1, LRP1, SSPN,
FHL1, SLC4A4, MAP2K6, ASPH, BTF3P11, PRSS3, PENK, GLS, KPNB1, PCSK1, CNDP2, HERC2, S100B, STK39, MUC2, LMO2, RAI14, ADIRF, EPB41L3, TRIP13, MEOX1, ITIH5, NRXN3, STAT5A, PRRC2C,
OLFML3, WNK1, RERE, VPS13C, ANXA4, IFITM2, CPQ, SOX10, PAPSS1, FZD4, HOXD1, TRIO, FMO1, SUV39H1, SPTBN1, SNRNP200, PEG3, GSPT2, NME4, GAP43, KIF1A, ARID5B, FGFR1, ROPN1B, ZNF423,
CLEC2B, PTPRN2, FSTL1, CRYAB, HDDC2, NOVA1, BEX1, PDHX, ITGA10, MYO1E, IFITM3, ELF5, DKK2, MACF1, FCGBP, JAK1, CYB5A, PTGIS, STK10, PLBD1, REG1B, NARS1, CD69, SFRP1, OPHN1

Decreased expression (249):
DIPK1A, NVL, TNNT1, VAMP8, CA2, CHKB, PLAU, S100A8, ENC1, EPCAM, CCNB1, H2BC5, RGS10, CAMK2N1, ENO3, IRF7, AQP3, EVI2A, SCNN1A, NXN, ECM1, MOSPD1, GREM1, TSPAN1, BPHL,
AMIGO2, CLEC11A, ACP5, KRT18, COG7, ZBTB18, SDC4, CXCL13, BASP1, DSE, DES, MLPH, PDLIM3, DNAJA3, DAZAP2, CLDN7, RNF167, CYB5R1, ATOX1, CD9, VEGFA, TNNC2, REEP5, BIK, EZR,
INTS6, PHLDA2, STYXL1, COG2, PAEP, NKX3-1, EFNA1, COL4A5, NSDHL, ESR1, TMSB15A, GUCY2C, SLC35F2, GAMT, PLK2, SHTN1, SPTSSA, MRPS16, FBP1, ACTN1, CHST15, CDKN1A, CKM, MSMB, SERPINB8,
IGFBP2, RTN2, PALLD, MAN1C1, CTSB, WASL, CDH1, MYL11, PSAP, ACTA1, GZMK, CXCL9, C1QB, GADD45G, C1QA, HEXB, PRDX2, CCNB1IP1, RAB20, ATXN1, COLEC11, TSPAN12, IER5, CYP2A6, MYL1,
DUSP3, TOX3, TM7SF2, SIRT3, CTSH, REEP1, TPST2, PDP1, RAB25, EPHB4, ADCY9, QPRT, DEGS1, FBXO28, HAL, RAP2C, MYLIP, RBM47, IL10RA, MARCKSL1, ANXA2, CST7, INHBA, DCAF10, NELL2,
KLHL41, CETN2, OTULINL, SIX1, MUC16, SUGCT, TACSTD2, GALNT6, LCN2, H2AC6, GPRC5A, BAG3, LSM5, HTR2B, MS4A3, PIK3R1, ARG1, SUPV3L1, CCL5, F13A1, ESRP2, SH3BGR, UBFD1, SLC25A13, RRAGD,
GSTT2, SHROOM2, DCXR, MPHOSPH8, HDHD3, DENND1B, CNIH1, PDE2A, SAT1, C7, CCP110, PPM1D, HSD11B1, GPATCH2, SPR, METRN, FCGR2B, CARHSP1, ABAT, TNIK, ALOX5AP, CD14, AP1M2, RIN2, NUDT4,
ESRP1, SLC25A14, PRKCZ, FCER1G, PFKM, SHMT2, TIMM9, KLK11, PRSS8, ERI2, CSTA, MNAT1, BCAS3, AKR7A3, MYRF, LSR, SLC44A4, BCHE, ENO2, TNNI2, UFM1, TIMP1, BAIAP2, ELF3, TARP,
CUX2, TUBD1, CSRP2, PLGRKT, RAB4A, CAPN3, CD27, ATP2A1, ETNPPL, TMEM176B, MXI1, TMEM50B, SYT17, SLC15A2, AQP9, RHOB, CRIP2, SMARCD3, CYP2B6, TTN, PSTPIP2, MYH3, SLN, RASGRP1, DLL3,
CKS2, MRPS2, DLEU1, DSTN, PEX6, SH3YL1, ATP6V0D1, COBL, MRPS33, SLC39A8, SURF1, SNHG32, APOC1, RIPK4, TM9SF3, MSLN, HSD17B6, CDK14, NAAA, ABCG1, GPX1, CD4, NAT1, RNASE6

Set: GCKR
glucokinase (hexokinase 4) regulator. This gene encodes a protein belonging to the GCKR subfamily of the SIS (Sugar ISomerase) family of proteins. The gene product is a regulatory protein that inhibits glucokinase in liver and pancreatic islet cells by binding non-covalently to form an inactive complex with the enzyme. This gene is considered a susceptibility gene candidate for a form of maturity-onset diabetes of the young (MODY). [provided by RefSeq, Jul 2008] (NCBI Entrez Gene Database, 2646)
Link: https://ncbi.nlm.nih.gov/gene/2646
